Expression In HSALR 20B Myotonic Dystrophy Mice Treated With ASO 445236 Vs WT Mice GSE38962
Mus musculus, Enrichr library HDSigDB Mouse 2021

Study: GSE38962
Set type: gene signatures collected for Huntington's disease research
Resource: https://www.hdinhd.org/

Genes (136):
Vash1, Lpar6, Ctsk, Tpst1, Prpf40a, Il18, Avil, Mettl6, Tle4, Ncbp3, Dffa, Sipa1l1, Tada3, Elk4, Myl4, Nek3, Rfxap, Gtf3c4, Spacdr, Abca6, Slc25a33, Cox7b2, Usp4, Aoc2, Sln,
Ccl8, P2rx1, Tmem132a, Sema3b, Neu2, Lat2, Mid1ip1, Osbpl10, Ly9, Fut8, Enox2, Nid1, Mdh2, Mlec, Ift122, Cavin3, Gca, Bmp1, Hoxd8, Fbxl13, Irf5, Golga2, Angptl1, Lgals3, Kcnab1,
Lrp11, Lims2, Chic2, Ghsr, Hs3st1, Tsr2, Uchl1, Rbmx, Apoo, Pdlim2, Spag5, Sytl2, Amhr2, Vgll4, Atrip, Ltbp4, Kcnc4, Dkk3, Cpne2, Sgk1, Ripk2, Nid2, Selenoi, Hal, Chrng,
Cpsf6, Pcdhb19, Ovgp1, Bhlhe22, Topbp1, Epn1, Myh8, Gdnf, Vldlr, Pld3, Gpnmb, Mrpl43, Hdc, Septin8, Smyd2, Mars1, Armh4, Tgfb1i1, Gba2, Slc23a3, Eps15, Clu, Uap1l1, Fyco1, Nkx2-1,
Ap2a1, Vav3, Cacna2d3, Mmp9, Per1, Cxcl12, Serpini1, Slc66a1, Ccr9, Afmid, Hacd1, Mmp3, Ptpre, Hspa2, Klhl23, Tmtc1, Igsf5, Socs2, Cntnap2, Fam204a, Pms2, Map3k7cl, Cd68, Timm10b, Tmem51,
Pdxdc1, Htra1, Trem2, Cpd, Dyrk1b, Vmp1, Kcnh2, St6gal1, Cyp20a1, Plekhb1, Tdrp
